# BRD-K07565511

Organism: Homo sapiens
Source: Harmonizome dataset LINCS L1000 CMAP Chemical Perturbation Consensus Signatures
Set type: small molecule perturbation
Association: gene-small molecule associations by differential expression of gene following small molecule perturbation
Measurement: gene expression by L1000 assay

Increased expression (226):
RALGDS, SKI, ASIC4, SASH3, KAT6A, ZNF324, BCL3, MTF2, POU3F2, CRYGB, CLDN5, MAPKBP1, MTCL2, RNF19A, MAPK8IP3, PDP1, SNAPC1, TTLL3, SFXN3, S100A3, EGR1, TFAM, ZNF696, SPI1, TSC22D4,
YBX2, DCAF13, SREK1IP1, CYP2A13, ZNF205, ZC2HC1A, RAB31, PRSS21, PAK4, PARD6A, TSPAN5, GRIK5, BMX, AKIRIN1, CCDC85B, SDC2, SPATA2L, NFIB, AKAP13, USP36, ACADS, RAB8B, GOLGA8A, SOX4, ADAM15,
IFNAR2, KLHL36, ARID5A, H1-6, MAP3K3, GTPBP8, SDK2, DCAF7, SMARCD2, ARHGAP4, DYRK1B, CEBPA, OMG, SHC3, LMNA, VEZF1, IER3, ABCC3, SMCP, CMC2, SMURF2, TUFM, KDM4B, DDX39A, RAB5IF,
CLCF1, CSGALNACT1, AGAP2, KLF3-AS1, GNAI2, CDH17, ISG20L2, CCT8L2, PUS3, MYC, OLIG2, DLST, MAP1S, PPP1R14B, TAF4, AKAP4, AKAP1, TMEM223, NIP7, CCL13, EIF1AX, VAPA, CORO7, GMNN, C1RL,
KCNK1, WSB1, RHOG, GRB2, MOSPD3, CCR6, ENY2, RBM7, IGSF9B, MAN2B1, COL4A4, MXRA7, PTPN21, FPGS, ANAPC2, ATP5F1E, CORO1C, FASTKD3, DTX2, B4GAT1, USF2, DCK, GOLGA7, LRCH4, BCL7A,
PNMA1, FBXO9, EMC8, DBF4, ZNF556, LIPE, CIAO1, INTS5, BAALC, CSNK1D, MTCH2, BBOF1, APMAP, MMD, NSMF, THOC1, PDGFB, ARPC1B, ZIM2, LRRC1, RASA2, C2orf72, CLASRP, FADS3, PMS2P3,
YTHDF1, TP53TG5, GFI1, GFAP, AP5M1, G0S2, CAMK2N1, CD58, LRRC75B, ZNF224, SPEG, ZDHHC14, CD1A, PHF7, GIT1, SHARPIN, CLSTN3, MRPL4, EXOSC4, ADGRL3, LZTS3, SCAMP1, PLK3, CREBZF, HOMER1,
CYP4F12, CYRIB, MIR9-1HG, CHPF2, BICD1, CDKN3, SLC25A32, HIVEP2, HTR1D, NCOA3, ICAM3, PPFIBP1, YJU2B, KDM5B, OSMR, PLXNB1, GPSM2, POLH, ENC1, TNFRSF1A, COL4A3, SIN3B, F2R, MAD2L1BP, SPIDR,
PLCH2, STK11, SPHK1, ERH, EXD3, LPCAT3, RSRC1, EXOSC9, BMAL1, EDN1, UCKL1, CD2BP2, ICOSLG, EFNA3, CCR1, CEBPE, EPO, ZSWIM8, DUSP8, DZANK1, NAPG, HOXA10, NRN1, COLQ, TAF1,
TOMM40

Decreased expression (270):
ATP2C1 XPOT AARS1 SMARCAL1 SHMT2 NIBAN1 MARS1 HOMER2 TBXT HSPA4 KLF8 IQGAP1 EPRS1 NBR1 CDH1 COL5A2 TTN PSIP1 HSPA6 JCHAIN YARS1 TIMELESS PCK2 HTATSF1 CNOT1
IARS1 BCL2L13 TUBB1 SERPINH1 XBP1 ARMH3 HAX1 AVEN ECPAS SEC63 PDS5A MYOF NQO2 SMPX CACYBP ST8SIA3 ITGB1 PCBD1 SSR2 GFI1B KMO TRIP12 UTS2 ASNS FAM20B
FYCO1 EFNA1 TMEM97 TRPV5 UPF3B HRC GP2 DZIP3 APTX MTO1 LRPPRC ITGB1BP2 TMEM268 TMEM35A COBLL1 H2BC14 SRBD1 BAG3 DDX1 SLC6A9 GFRA3 HLA-C KRT76 KNTC1 WARS1
CDC16 GARS1 SLC17A1 RBMY2FP SAP18 UPF2 CASC3 LPAR3 SYNPO2L KCNJ14 CYP2J2 SPAG7 ATIC CALCB MS4A2 PDIA6 TLR8 IK ACTN3 FSTL1 MPZ AP3B2 HSPA1L RUFY1 UBB
KDM3B SARS1 CDK2 PLEKHA5 FAM174B CA5B PNOC HSP90AB1 GNPAT KLKB1 IBTK ANKRD13C-DT SLC17A3 NCSTN P4HA2 NIT2 HSPA5 MB COL21A1 CRABP2 SEL1L COL15A1 MYBPC2 MYOZ1 P2RX7
ADGRV1 HBS1L FAF2 COPZ1 GLA PSAT1 CMAS KLHL41 CAPN6 DRD3 SLC38A10 HSD17B4 BTG2-DT TRIB3 MTNR1A CYP2B6 EPHX3 IDI2-AS1 AZGP1P1 SLC3A2 MAP4K4 RGSL1 MAGEC3 KCNMB3 OPRK1
PTPN13 GPATCH2 ATG10 HSPB1 ZNF682 FSCN1 GOSR2 RCAN2 SLC9A7 PYGM SLC38A2 VRK2 FOCAD CHAC1 PDE6B QDPR XRCC5 KRT37 DCTD PCYT1B PLAA ENPEP PPP1R3C TTC39A GSTM5
AQR GLRA3 IL13RA1 POM121L2 CPEB3 GDF15 FOXA1 HSPH1 HYOU1 PTH2R PSMD4 TNKS MYRIP FKBP15 MTOR CASQ2 TGM3 NHEJ1 WNK1 MXD1 PARK7 APOBEC3B KRT9 AMPD1 SEC14L5
ZNF638 RPAP3 CIT FAM204A SPR MTIF2 DDX60 CCDC91 RARS1 COL3A1 ANKRD34C RAB5B GP6 TMEM140 SLC45A2 MYOT PYGL KCND1 FCER1A HNRNPA3P1 CCPG1 THNSL2 CFB NFX1 OGFOD3
ZC3HAV1 CAPRIN2 TPR TEC FAM234B LGR5 NGRN FXR1 AGMAT EZH1 CELSR1 MAN2B2 FXYD3 POLR3C PFKM GALC SAE1 IFNA10 IDO1 FAF1 CYB5R1 EPHX2 INTS9 ORC1 DRICH1
GALR3 UFC1 PTGES3 HSPA9 KRT6A MSH2 COX15 SSR4 SEC31A TRPM3 USP9Y SEMA3E HOXA2 PSMD1 STYXL1 STX6 ATP1B4 MBD1 CDC14A GJB5
